HSF1 KD HUMAN GSE3697 CREEDSID GENE 781 UP
Homo sapiens, ChEA3 benchmark signatures

Content: genes that go up after a single transcription factor is knocked out, knocked down or overexpressed (GEO study)

Genes (172):
AATF, ACTBP9, AKT2, ANXA8, APOBEC2, APOD, ARHGDIA, ARPC4, ASNS, ATN1, BAMBI, BIK, BLOC1S5, CALR, CBFB, CCDC47, CCN1, CDC42EP1, CELP, CHAC1, CHFR, CLIC3, CNN1, CNN2, CNN3,
CNOT3, COL1A1, CPA4, CRYBB2, CTNNB1, DAPK3, DCP2, DDAH1, DGKZ, DMTN, DNAJC2, DNAJC7, DSP, EFHD2, EFR3A, EIF5A, EPHA2, EPHB2, EPHB6, EYA4, F3, FANCC, FHOD3, FKBP10, FOSL1,
FOXD1, G6PD, GADD45A, GALR3, GATA6, GATAD2A, GPRC5A, GRIN2D, GRINA, HCCS, HGH1, HHAT, HIRA, HMGA2, HNRNPL, HTR7P1, HYI, IER3, IGF2BP2, IL32, IL6, INPP4B, IRF2BP1, ITGA5, JAG1,
JUN, KCNN1, KIFC1, KMT5A, KRT14, KRT16, KRT17, KRT7, KRT9, LBH, LIF, LOXL1, MAMLD1, MID1IP1, MRPL2, MTA2, MYL9, NACAD, NEK7, NGF, NMUR1, NUPR1, OPHN1, PANX1, PDIA3,
PDLIM7, PEX5, PGAP6, PHKG1, PLCB4, PLEK2, POLR1G, POMC, PPDPF, PPP1R13L, PRR16, PTGES, PTMS, PXN, PYY2, RAB11B, RASGRP1, RBM3, RBP1, RCC1, RHOB, RNF19B, RNF4, RPIA, RPL27A,
RPL38, RPS6KA4, RRS1, SACS, SAFB2, SCG5, SDAD1, SF3A2, SH3TC1, SHB, SIK1, SIX2, SLC6A8, SLC7A5, SMARCD1, SMS, SMTN, SNRPE, SOX13, SPANXB1, SPMAP2, SULT1E1, SYDE1, TAGLN, TGFB2,
TLN1, TMEM158, TNFAIP6, TNFRSF12A, TNNI1, TPM1, TPM2, TPM4, TSPAN14, TUFT1, TXN, VSIG4, VTI1B, WDR43, WSB2, WWC1, XAB2, XDH, YWHAE, ZFP36L1, ZNF580, ZYX
